phenformin-2350
Homo sapiens, Enrichr library Old CMAP

Set type: genes differentially expressed after treatment with a drug or compound
Resource: http://www.broadinstitute.org/cmap/

Up-regulated or higher (100):
A1CF, ABI2, ACO2, ACP6, AHNAK, ANKRD40, AP1S1, APOBEC3C, ARAP1, ATP10B, AVL9, BACH1, BCR, BMP7, CABP2, CBLB, CD24, CD86, CDH2, CDR2L, CFP, CIDEC, CNR2, CYP2A6, DNAJA4,
DNAJC28, DOK3, DUSP3, ENDOD1, ENO3, FGF4, FOXN2, GFPT2, GRB10, GRIK5, HBS1L, IBSP, ICOSLG, IFNAR1, IGHG1, INPP5K, KCNAB1, KCTD13, KHDRBS1, KSR1, LILRA1, MARK4, MDM2, MECP2, MRAS,
MRNIP, MTARC1, MVK, NCALD, NDRG3, NF1, NOTCH2, PADI1, PDE4DIP, PHC1, PLA2G4C, PLA2G6, PLA2G7, POLR1F, PRKAG2, PTPN13, RAB35, RAD51, RASGRP2, REC8, SALL2, SCLY, SERINC5, SFTPB, SIPA1L3,
SMAD3, SNCA, SNED1, SNX13, SOS1, SP140, SPAG8, SRSF1, ST3GAL4, SUN1, TCF7L2, TEX261, TMEM242, TRD, TTC12, TTLL3, URB1, USB1, VCAN, ZFHX2, ZNF215, ZNF354A, ZNF492, ZNF79, ZNF93

Down-regulated or lower (100):
- ABCA5 (ATP binding cassette subfamily A member 5)
- ACAD10 (acyl-CoA dehydrogenase family member 10)
- ACIN1 (apoptotic chromatin condensation inducer 1)
- ALDOC (aldolase, fructose-bisphosphate C)
- ALG12 (ALG12 alpha-1,6-mannosyltransferase)
- ATG9A (autophagy related 9A)
- C6orf47 (chromosome 6 open reading frame 47)
- CBR4 (carbonyl reductase 4)
- CDA (cytidine deaminase)
- CENPB (centromere protein B)
- CILK1 (ciliogenesis associated kinase 1)
- CLCF1 (cardiotrophin like cytokine factor 1)
- CLEC7A (C-type lectin domain containing 7A)
- COG4 (component of oligomeric golgi complex 4)
- COLGALT2 (collagen beta(1-O)galactosyltransferase 2)
- CPPED1 (calcineurin like phosphoesterase domain containing 1)
- CPTP (ceramide-1-phosphate transfer protein)
- CREB3 (cAMP responsive element binding protein 3)
- CX3CR1 (C-X3-C motif chemokine receptor 1)
- DBF4B (DBF4B-CDC7 kinase regulatory subunit)
- DPY19L2P2 (DPY19L2 pseudogene 2)
- DSPP (dentin sialophosphoprotein)
- EDEM2 (ER degradation enhancing alpha-mannosidase like protein 2)
- ERN2 (endoplasmic reticulum to nucleus signaling 2)
- FADS2 (fatty acid desaturase 2)
- FGR (FGR proto-oncogene, Src family tyrosine kinase)
- FILIP1L (filamin A interacting protein 1 like)
- GIPC1 (GIPC PDZ domain containing family member 1)
- GLTP (glycolipid transfer protein)
- GMEB1 (glucocorticoid modulatory element binding protein 1)
- GNL3LP1 (G protein nucleolar 3 like pseudogene 1)
- GPR27 (G protein-coupled receptor 27)
- H2AC13 (H2A clustered histone 13)
- H2AC14 (H2A clustered histone 14)
- HP (haptoglobin)
- HYAL3 (hyaluronidase 3)
- IFT81 (intraflagellar transport 81)
- KMT5A (lysine methyltransferase 5A)
- LAX1 (lymphocyte transmembrane adaptor 1)
- LMBR1L (limb development membrane protein 1 like)
- LOC100288941
- LOC729164
- LOC80054
- MAST3 (microtubule associated serine/threonine kinase 3)
- MCUB (mitochondrial calcium uniporter dominant negative subunit beta)
- MED15 (mediator complex subunit 15)
- METRN (meteorin, glial cell differentiation regulator)
- METTL16 (methyltransferase 16, RNA N6-adenosine)
- MILR1 (mast cell immunoglobulin like receptor 1)
- MPDU1 (mannose-P-dolichol utilization defect 1)
- MTMR11 (myotubularin related protein 11)
- MYLIP (myosin regulatory light chain interacting protein)
- NACA2 (nascent polypeptide associated complex subunit alpha 2)
- NEU1 (neuraminidase 1)
- NIPAL2 (NIPA like domain containing 2)
- NRGN (neurogranin)
- NT5M (5',3'-nucleotidase, mitochondrial)
- NTSR1 (neurotensin receptor 1)
- OCEL1 (occludin/ELL domain containing 1)
- PAFAH1B2 (platelet activating factor acetylhydrolase 1b catalytic subunit 2)
- PARG (poly(ADP-ribose) glycohydrolase)
- PDE6C (phosphodiesterase 6C)
- PDK1 (pyruvate dehydrogenase kinase 1)
- PMCH (pro-melanin concentrating hormone)
- POR (cytochrome p450 oxidoreductase)
- PRAF2 (PRA1 domain family member 2)
- PTX3 (pentraxin 3)
- RAB5B (RAB5B, member RAS oncogene family)
- RBBP5 (RB binding protein 5, histone lysine methyltransferase complex subunit)
- RCAN3 (regulator of calcineurin 3)
- RFPL1S (RFPL1 antisense RNA 1)
- RNF19A (ring finger protein 19A, RBR E3 ubiquitin protein ligase)
- RNF31 (ring finger protein 31)
- SAMD9 (sterile alpha motif domain containing 9)
- SIRT6 (sirtuin 6)
- SLC10A3 (solute carrier family 10 member 3)
- SLC25A20 (solute carrier family 25 member 20)
- SLC29A3 (solute carrier family 29 member 3)
- SMR3A (submaxillary gland androgen regulated protein 3A)
- SPATA2L (spermatogenesis associated 2 like)
- SULT1A2 (sulfotransferase family 1A member 2)
- TBXAS1 (thromboxane A synthase 1)
- TKFC (triokinase and FMN cyclase)
- TMEM212 (transmembrane protein 212)
- TMEM254 (transmembrane protein 254)
- TPRA1 (transmembrane protein adipocyte associated 1)
- TRAPPC14 (trafficking protein particle complex subunit 14)
- TSSC4 (tumor suppressing subtransferable candidate 4)
- USP5 (ubiquitin specific peptidase 5)
- XAB2 (XPA binding protein 2)
- ZDHHC14 (zDHHC palmitoyltransferase 14)
- ZFTA (zinc finger translocation associated)
- ZMAT5 (zinc finger matrin-type 5)
- ZNF197 (zinc finger protein 197)
- ZNF302 (zinc finger protein 302)
- ZNF32 (zinc finger protein 32)
- ZNF324 (zinc finger protein 324)
- ZNF350 (zinc finger protein 350)
- ZNF668 (zinc finger protein 668)
- ZNF701 (zinc finger protein 701)
